Gene set: CPC017 NPC 24H-tyrphostin ag 1478-10.0
Species: Homo sapiens
Database: Enrichr library LINCS L1000 Chem Pert
Set type: genes differentially expressed after treatment with a drug or compound
Resource: https://clue.io/

Up-regulated or higher (58):
- ADAM10 (ADAM metallopeptidase domain 10)
- ADCYAP1 (adenylate cyclase activating polypeptide 1)
- ADH5 (alcohol dehydrogenase 5 (class III), chi polypeptide)
- AKR1C2 (aldo-keto reductase family 1 member C2)
- APIP (APAF1 interacting protein)
- ASMTL (acetylserotonin O-methyltransferase like)
- ASRGL1 (asparaginase and isoaspartyl peptidase 1)
- ATP2A3 (ATPase sarcoplasmic/endoplasmic reticulum Ca2+ transporting 3)
- BAIAP2 (BAR/IMD domain containing adaptor protein 2)
- BBS9 (Bardet-Biedl syndrome 9)
- BTF3P11 (basic transcription factor 3 pseudogene 11)
- BUB1 (BUB1 mitotic checkpoint serine/threonine kinase)
- C5 (complement C5)
- CCL25 (C-C motif chemokine ligand 25)
- CD40 (CD40 molecule)
- CPD (carboxypeptidase D)
- CYP2J2 (cytochrome P450 family 2 subfamily J member 2)
- DCAF10 (DDB1 and CUL4 associated factor 10)
- DCUN1D4 (defective in cullin neddylation 1 domain containing 4)
- DPF2 (double PHD fingers 2)
- DYNC1LI2 (dynein cytoplasmic 1 light intermediate chain 2)
- ELAC2 (elaC ribonuclease Z 2)
- ERBIN (erbb2 interacting protein)
- ESR1 (estrogen receptor 1)
- GNL3L (G protein nucleolar 3 like)
- GUF1 (GTP binding elongation factor GUF1)
- HERC6 (HECT and RLD domain containing E3 ubiquitin protein ligase family member 6)
- HNRNPD (heterogeneous nuclear ribonucleoprotein D)
- HUS1 (HUS1 checkpoint clamp component)
- IGF2R (insulin like growth factor 2 receptor)
- IGFALS (insulin like growth factor binding protein acid labile subunit)
- IGLV2-23 (immunoglobulin lambda variable 2-23)
- KCNQ1 (potassium voltage-gated channel subfamily Q member 1)
- KLHDC2 (kelch domain containing 2)
- MAP2K3 (mitogen-activated protein kinase kinase 3)
- MBOAT7 (membrane bound acylglycerophosphatidylinositol O-acyltransferase MBOAT7)
- MRPL24 (mitochondrial ribosomal protein L24)
- NPAS1 (neuronal PAS domain protein 1)
- NPEPL1 (aminopeptidase like 1)
- NQO2 (N-ribosyldihydronicotinamide:quinone dehydrogenase 2)
- PDLIM1 (PDZ and LIM domain 1)
- PGAM1 (phosphoglycerate mutase 1)
- PPFIBP2 (PPFIB scaffold protein 2)
- PPIA (peptidylprolyl isomerase A)
- PRKAG2 (protein kinase AMP-activated non-catalytic subunit gamma 2)
- PRLH (prolactin releasing hormone)
- PRX (periaxin)
- RNASEH2A (ribonuclease H2 subunit A)
- RPA1 (replication protein A1)
- RREB1 (ras responsive element binding protein 1)
- RRP8 (ribosomal RNA processing 8)
- SERPINB13 (serpin family B member 13)
- SLC27A3 (solute carrier family 27 member 3)
- STXBP2 (syntaxin binding protein 2)
- TCF3 (transcription factor 3)
- THAP11 (THAP domain containing 11)
- VIPAS39 (VPS33B interacting protein, apical-basolateral polarity regulator, spe-39 homolog)
- XK (X-linked Kx blood group antigen, Kell and VPS13A binding protein)

Down-regulated or lower (47):
- IDH2 (isocitrate dehydrogenase (NADP(+)) 2)
- ABCE1 (ATP binding cassette subfamily E member 1)
- AGRN (agrin)
- C6orf47 (chromosome 6 open reading frame 47)
- CA4 (carbonic anhydrase 4)
- CALU (calumenin)
- ADAR (adenosine deaminase RNA specific)
- AMACR (alpha-methylacyl-CoA racemase)
- AADAC (arylacetamide deacetylase)
- EML3 (EMAP like 3)
- NCOA3 (nuclear receptor coactivator 3)
- GZMH (granzyme H)
- GOLGB1 (golgin B1)
- CNPY2 (canopy FGF signaling regulator 2)
- PPIG (peptidylprolyl isomerase G)
- FBXO38 (F-box protein 38)
- FAS (Fas cell surface death receptor)
- DLGAP1 (DLG associated protein 1)
- APOE (apolipoprotein E)
- CFLAR (CASP8 and FADD like apoptosis regulator)
- FTSJ1 (FtsJ RNA 2'-O-methyltransferase 1)
- EXTL1 (exostosin like glycosyltransferase 1)
- ZNHIT2 (zinc finger HIT-type containing 2)
- CAV1 (caveolin 1)
- BEND5 (BEN domain containing 5)
- CDC25A (cell division cycle 25A)
- ESRRA (estrogen related receptor alpha)
- CHD8 (chromodomain helicase DNA binding protein 8)
- DNAJB6 (DnaJ heat shock protein family (Hsp40) member B6)
- GPRASP3 (G protein-coupled receptor associated sorting protein family member 3)
- ADAMTS7 (ADAM metallopeptidase with thrombospondin type 1 motif 7)
- ATP2A3 (ATPase sarcoplasmic/endoplasmic reticulum Ca2+ transporting 3)
- ZNF783 (zinc finger protein 783)
- ADSS2 (adenylosuccinate synthase 2)
- HMBS (hydroxymethylbilane synthase)
- CACYBP (calcyclin binding protein)
- BHLHE40 (basic helix-loop-helix family member e40)
- PRKACA (protein kinase cAMP-activated catalytic subunit alpha)
- CAPN10 (calpain 10)
- CALCOCO1 (calcium binding and coiled-coil domain 1)
- HDAC6 (histone deacetylase 6)
- HFE (homeostatic iron regulator)
- CPLANE1 (ciliogenesis and planar polarity effector complex subunit 1)
- BCLAF1 (BCL2 associated transcription factor 1)
- ATP6V0E1 (ATPase H+ transporting V0 subunit e1)
- CD207 (CD207 molecule)
- RUVBL1 (RuvB like AAA ATPase 1)
